Gene list: Minocycline Counter Pro-Inflammatory Degeneration GSE71025 1
Species: Mus musculus
Database: Enrichr library RNAseq Automatic GEO Signatures Mouse
Study: GSE71025
Set type: genes differentially expressed between conditions of a GEO RNA-seq study

Up-regulated or higher (250):
Serpina3h, Casp1, Chl1, Msr1, Gm14633, Trim35, H2-K1, Sdcbp, Gldc, Timp2, Amd-ps3, Cxcr4, Top2a, Chst2, Cd44, Slc43a3, Lgals3, Abcc3, Bmp1, Selenop, Igtp, Irf1, Pls3, Cebpa, Pfn2, Mpeg1,
Cd53, H2-T27, Rrm2, Ms4a4a, Tnfrsf13b, Parp9, Grn, Fcgr3, Acsl3, Rab31, Ctsl, Rhou, Cyth4, Cbr2, Irf7, Serpinb9, Fcer1g, Vsx1, Cd300c2, Apoc1, Ncf1, Lyz2, Btk, Galnt6, Plau,
Tcim, Slc15a3, Mt1, A2m, Zik1, Clu, Gyg1, Lrrc8c, Tyrobp, Tnfrsf1b, Ncald, Folh1, Capg, Gpx8, Gm6741, Zfp945, Erap1, P2ry2, Arsb, Chrdl1, Uba52rt, Parp12, Tnfrsf1a, Osmr, Cd63,
S100a6, Ifi27, Slc39a1, Ptgfrn, Evi2b, Tnfrsf21, Adgre1, Gm3500, Apoe, Cp, Nme2, Slc6a8, Timp1, Ctse, Neurod4, H2-D1, Cd9, H2-Q6, Ifnar2, Ctss, Klhl6, Vwa5a, C1qa, Tpm3-rs7, Tifab,
Tap1, Cnp, Clec5a, Steap4, Mlc1, Tmem176b, Lgi4, Cx3cr1, Gbp11, Lilrb4a, Vat1l, Tsc22d4, P2ry6, Itgb5, Tmem273, Vim, C1s1, Anxa5, Scara3, Lcn2, Slc7a2, S100a16, Rhog, Cntf, Clic1,
Fas, Psmb8, C4b, Serping1, Capn2, Oasl2, Fzd1, Cxcl16, Rcbtb2, Kdr, Aldh1l1, Trpm1, Mgst1, Sulf1, C3, Gnai2, RP23-145I16.3, Serpina3n, Crym, Tmem65, Syk, Csf1r, Galns, Dab2, Spp1,
Laptm5, C1qc, Osbpl3, Lrtm1, Pdpn, Fxyd1, Wfdc17, Pik3cg, Plin3, Cd180, Pdlim4, Itgb3, Zfp991, Ass1, Nfkb2, Serpina3f, Psmb9, Gpnmb, Trim12c, B2m, RP23-202K1.1, Pygl, Ninj1, Ctsb, Hexb,
Gm10273, Gm7694, Plin2, Lrrc75a, Mt2, Gbp2, Parvg, Fabp5, Pros1, Pbxip1, Glipr2, Pakap, Serpina3m, Msn, Cd68, Cela1, Ednrb, Hkdc1, Shisa5, Axl, Prdx6, Ftl1, Ctsz, Hmgb1-ps2, Anpep,
Ctsd, Klf3, Zbtb16, Procr, Gfap, Lgals1, Sla, Tlr7, Cdk1, Spsb1, Slc1a3, Nlrc5, Emilin2, Mki67, Myof, Il33, C1qb, Cmtm3, Ddr1, Anxa3, Gbp3, Olfml3, Tspo, Nupr1, Cryab,
Plin4, Nab2, P2rx7, Kif4, C1qtnf6, Myo1f, Gabarap, H2-Q4, Rras, Unc93b1, Serpina3i, GM20721, Sulf2, Galnt2, Bcl3, Gbp2b, Cst7, Chi3l1, Abca1, Hvcn1, Stab1, Rnase4, Tgm2, Gm7336

Down-regulated or lower (250):
1810009A15Rik, Abca13, AC132444.6, Acadvl, Aff1, Agpat5, Agtr1a, Ahr, Als2, Ankrd27, Ankrd42, Aqp1, Arhgap19, Arhgap10, Arhgap24, Arhgef26, Arid3b, Arl13b, Arl4d, Arrdc3, Atad2b, Atp6-ps, Atpsckmt, Azi2, B4galt1,
Banp, Bbs12, Bmpr1a, Brca1, Cabp4, Caps2, Casz1, Ccdc117, Ccdc163, Ccdc24, Ccdc66, Cdan1, Cdk19, Cdr2, Cep164, Cep290, Cfap96, Chst3, Clec2e, Cntln, Cntrob, Col20a1, Col4a4, Cpt1a, Crb2,
Creb1, Crocc, Dalrd3, Dgke, Dlc1, Dlg4, Drc10, Dync2i1, Dyrk1a, Dyrk2, Eepd1, Elfn1, Esrrb, Ext1, Fabp12, Faim, Fam107b, Fam149a, Fam222a, Fam227a, Fam3c, Fam53b, Fhip1a, Fhod3, Fndc1,
Foxk1, Frmd4b, Fzd4, Galnt4, Gas7, Gfpt1, Gigyf2, Glb1l3, Gm10052, Gm28661, Gm5297, Gm6916, Gm7546, Gm9522, Gpatch8, Gpr135, Gpsm1, Gpsm2, Gramd2a, Hcls1, Hdc, Heg1, Herc3, Hk2, Hnrnph3,
Hs3st3b1, Ift122, Ift81, Ift88, Igsf9, Ipmk, Ipo8, Irf3, Irs2, Jarid2, Kank1, Katnal2, Katnip, Kcnj14, Kcnv2, Kdm5b, Kdm5c, Klhl3, Klhl36, Kpna2, Kpna2rt, Lca5, Lclat1, Nrl, Llgl2,
Lmln, Lrig1, Macir, Mamld1, Map1b, Map4k3, Gckr, Mapre3, Meak7, Med13l, Mef2c, Meis1, Mest, Mok, Myrip, Nim1k, Nrip1, Nt5e, Nxnl2, Optn, Osbpl8, Pcdhga11, Pcdhga12, Pcmtd2, Pdia5,
Pdzph1, Peli3, Plcd3, Plekha8, Plekhf2, Plekhm3, Plpp2, Pnpla3, Podxl, Ppargc1a, Ppargc1b, Ppm1n, Ppp1r42, Ppp3cc, Prdm1, Prdm9, Prkaa2, Proser3, Prss56, Ptpn21, Ptpru, Rab30, Rabgef1, Rapgef2, Rara,
Rasgef1a, Rassf8, Rbm19, Rgs9bp, Ric8b, RP23-253I14.4, RP23-325D10.3, Rpgrip1l, Rrp1b, Saxo6, Serinc4, Shroom2, Sik1, Sik2, Skida1, Slc17a3, Slc17a4, Slc25a19, Slc25a25, Slc25a35, Slc26a2, Slc44a1, Slc9a5, Slco4a1, Snta1,
Sntb2, Spata9, Spice1, Spry2, St3gal1, St8sia1, Stard7, Stk11ip, Stk35, Styx-ps, Susd3, Syne3, Synpo2, Taf4, Taok3, Tchp, Tdrd7, Tecpr2, Polk, Tet3, Thoc5, Timm23, Tjap1, Tlcd5, Tmem108,
Tmem266, Tmlhe, Tmtc3, Tnfaip3, Tnfsf12, Trappc9, Trib3, Trim36, Trps1, Ttbk2, Ubtd1, Usp37, Usp54, Usp6nl, Vps37c, Wnt16, Xkr6, Ybx3, Yod1, Ypel2, Zbtb44, Zdhhc7, Zfp516, Zfp597, Zfp609
